Organism: Mus musculus (genes given as human orthologs)
Source: ChEA3 benchmark signatures
Content: genes that go down after a single transcription factor is knocked out, knocked down or overexpressed (GEO study)

Genes (419):
ABCA2, ABCD1, ABHD14B, ACE, ACOX2, ACTN1, ADA, ADAM15, ADAMTSL4, ADAMTSL5, ADGRG1, ADGRL1, ADORA1, AGAP3, AGPAT1, ALDH16A1, ALDH4A1, AMZ1, ANGPTL1, ANPEP, ANXA11, AOX1, AP2A1, ARAP1, ARHGAP10,
ARHGAP33, ARHGDIA, ARL8A, ARRB2, ATF5, ATG9A, ATP13A2, ATP6V0A1, ATXN2L, B3GNT7, BAHD1, BCAM, BCAT2, BCL3, BLVRB, BTBD2, CACNB3, CALCOCO1, CAMSAP3, CAMTA2, CAPN1, CARD10, CARM1, CBX6, CC2D1A,
CCDC120, CCDC40, CCDC88B, CCDC97, CCL4, CD177, CD19, CD4, CD79A, CDH5, CDK18, CDR2L, CEBPA, CEBPB, CELSR1, CEP250, CHD3, CHPF, CHST8, CIC, CITED2, CLEC4E, CLIP2, CLN6, CNKSR1,
CNOT12, CNPY3, COL15A1, COL23A1, COMT, CORO2B, COX4I2, CPOX, CREB3L1, CRELD1, CSF2RB, CSK, CST7, CTDNEP1, CTDSP1, CTXN1, CWC22, CXCL14, CXCL5, CXXC5, DCTN1, DDX19A, DEAF1, DEF6, DERL3,
DMPK, DNASE1L3, DOT1L, DPP9, DTX3, E2F4, EHMT2, EIF4EBP2, ELN, EMILIN2, EPAS1, EPN1, EXTL3, FABP7, FAM110A, FAM193B, FBF1, FBRS, FBXW5, FETUB, FIZ1, FKBP8, FLOT2, FLT4, FMNL1,
FNTB, FOXJ1, FOXP4, FURIN, GALNT2, GATA3, GDF15, GDPD3, GGA1, GIT1, GJB2, GLTP, GLYCAM1, GMIP, GON4L, GPR137, GPRC5A, GPSM3, GPX2, GRIN2C, GRK2, GSE1, HAP1, HDAC5, HDAC7,
HK1, HMG20B, HNF1B, HOMER3, HPN, HS6ST1, HSF1, HSF4, HSPG2, IGFBP2, IGFBP4, IGHG1, IGHG3, IGHM, IGK, IGSF8, INAFM1, IRF2, IRF2BP1, ITGA3, ITGA5, ITGB4, ITPR3, JAK3, JUP,
KCNAB2, KCTD17, KDM4B, KHSRP, KIFC2, KIFC3, KLHDC8B, KMT2B, KMT5C, KRT80, LBH, LBP, LENG8, LFNG, LGALS3BP, LIPA, LIPG, LPAR3, LRCH4, LRP10, LRP5, LRRN4, LTBP4, LTBR, MAFB,
MAN1B1, MAP3K11, MAP7D1, MAPKAPK2, MAPRE3, MARCO, MARK2, MARK4, MAST3, MAZ, ME1, MEX3D, MICAL2, MINK1, MKNK2, MLLT1, MMP11, MMP15, MOCS1, MPP2, MRTFA, MTCH1, MYO18A, NBEAL2, NBL1,
NCDN, NCLN, NCOR2, NECTIN2, NFE2L2, NFIC, NKX2-1, NNAT, NOTCH3, NPR1, NQO1, NR1D1, NTF4, NUMBL, NYNRIN, OGDH, OPLAH, ORM2, OSGIN1, PACS1, PACS2, PADI4, PAK4, PALM, PAQR4,
PARM1, PARVB, PARVG, PCBP4, PCDH1, PCGF2, PDK2, PGLYRP1, PHF1, PHRF1, PIANP, PIK3R2, PIP4K2C, PIP5K1C, PITPNM2, PKD1, PKN1, PLA2G2D, PLBD2, PLEKHD1, PLEKHG5, PLEKHO2, PLSCR3, PLTP, PLXNA1,
PMEPA1, POLR2A, POU2AF1, PPP1R18, PPP1R37, PPP6R1, PRG2, PRG4, PRKAR1B, PRR12, PRR3, PRSS8, PSTPIP1, PTMS, PTOV1, PXN, R3HDM2, RALGDS, RAP1GAP, RAPGEF1, RARA, RASAL3, RAVER1, REEP6, RELB,
RFNG, RFX1, RGL1, RGS11, RING1, RNF123, RNF128, RNU7-1, RPS6KA4, RTKN, RUSC2, SAMD4B, SBF1, SCAF1, SCLY, SCN1B, SCNN1A, SEC14L1, SELENON, SEMA3F, SEMA4D, SF3A2, SFRP2, SH2B3, SHANK3,
SHB, SHC1, SIPA1, SIX5, SKI, SLC11A1, SLC16A3, SLC25A23, SLC35C1, SLC36A1, SLC39A4, SLC40A1, SLC43A2, SLC4A2, SLC7A5, SLC7A8, SMARCC2, SMTN, SNAI1, SOD3, SORBS3, SOX13, SP2, SPEN, SPI1,
SPIB, SPOCK2, SRC, SREBF2, SSH3, STEAP3, STS, SUSD2, SYVN1, TBC1D13, TBC1D22B, TBX2, TEAD3, TESK1, TGFB1, THEM6, THY1, TICAM1, TIE1, TLE2, TLE3, TLE5, TMC6, TMEM14C, TMEM184A,
TNFRSF1B, TNS2, TNXB, TOGARAM2, TOMM6, TRIM3, TRIM32, TRIOBP, TSC2, TTC21A, TTYH3, TUBB4A, TXNRD1, UBALD1, UBAP2, UBE2O, UBL7, UBQLN4, UNC13D, UNC93B1, UNK, VAMP2, VARS1, VASP, VAT1,
VEGFB, VPS52, VPS72, WBP2, WDTC1, WNK4, WNT11, WNT4, XIST, XXYLT1, ZBTB39, ZBTB45, ZBTB7B, ZC3H12A, ZDHHC18, ZFP57, ZHX2, ZMIZ2, ZSWIM8

Experiment: NFE2L2 KO MOUSE GSE18344 CREEDSID GENE 1259 DOWN
